Organism: Homo sapiens
Source: Enrichr library LINCS L1000 Chem Pert Consensus Sigs
Set type: genes differentially expressed after treatment with a drug or compound
Resource: https://maayanlab.cloud/sigcom-lincs/#/Download

Up-regulated or higher (249):
ABCC4, ACE2, ACSM3, ACVR1B, ADA2, ADCY9, ADIRF, AGR2, AGRN, AIMP2, AKR1C3, ALCAM, ALOX15B, ANAPC10, ANKMY2, ANPEP, APOD, AREG, ARL3, ARL4A, ARMCX2, AURKA, AXL, BMI1, BNIP3,
BPGM, BRCA1, BTG2, BUB1, CA12, CASK, CASP10, CCL18, CCNA2, CCNE2, CCR2, CD1D, CD40, CD70, CDC25B, CDC42EP3, CDH16, CDK2, CENPU, CENPX, CEP55, CHEK1, CISH, CITED2, CLEC10A,
COL4A5, COL4A6, CRIM1, CRYBG1, CRYM, CSGALNACT1, CSRP1, CTNND1, CTSC, CTSO, CTSZ, CXCL14, DENND1A, DLGAP5, DMD, DMXL2, DNAAF5, DTL, E2F8, EDRF1, EFHD1, EGR1, EGR2, EIF3B, EIF5B,
EMP3, ENC1, ERCC6L, EREG, ERI2, ERLIN2, ESPL1, EXO1, EXOSC7, FABP6, FAM13A, FANCL, FAT1, FBXO5, FCHO1, FRG1, FTSJ3, FXYD2, GALNT7, GBA3, GEMIN6, GINS2, GINS4, GPRC5B, GPRC5C,
GSPT2, GTSE1, HAUS7, HLA-DQB1, HYOU1, ID1, ID3, ID4, IFT74, IL27RA, INPP5A, IRF4, ITGB3, JCHAIN, JPT1, KCNJ16, KDM3B, KIF11, KIF15, KIF18A, KIF18B, KIF20A, KIF23, KRT18, KRT20,
LDAH, LGALS2, LIPT1, LMNB1, LRP4, LRRC17, LRRC19, LSM6, MAD2L1, MAGEA1, MAGEA12, MAGEA3, MAGEA6, MAOA, MAP1S, MCM10, MCM3, MCM7, MDFIC, MICAL2, MIOS, MRPL58, MSH2, MYBL2, MYCBP2,
MYOF, MZB1, NAT1, NAV3, NBAS, NCALD, NCAPD3, NCAPG, NDC80, NEIL3, NEK3, NFE2L3, NPY1R, NR2F6, NRGN, NUDT1, NUP85, OGFOD3, ORC1, P3H2, PARP2, PARPBP, PDGFC, PDZK1, PDZK1IP1,
PFAS, PFKFB3, PFKP, PLAT, PLK1, PLXNB2, POLR3K, POSTN, POU2AF1, PRKACB, PSMC3, PSMC3IP, PUDP, RAD51, RAD51AP1, RAPGEF2, RBBP8, RCN1, RFC3, RMI1, RPA3, RPF1, RRM2, SACS, SALL1,
SAP30, SCGB2A2, SEC14L1, SEMA3C, SFRP1, SHCBP1, SIDT2, SLC26A2, SLC26A3, SLC3A1, SMC1A, SMC2, SNX10, SOCS3, SOHLH2, SORL1, SPAG5, SPC25, ST18, SULT1C2, SUN1, SUV39H1, SYT1, TAX1BP1, TBC1D9,
TGFA, TGOLN2, THYN1, TIMM8A, TIPIN, TK1, TLR4, TMED5, TMEM131, TMEM177, TNFRSF17, TPRKB, TSC22D1, TSPAN12, TTF2, TXNDC9, UFSP2, UGP2, VAMP8, VRK1, XPO7, ZEB1, ZNF185, ZNF532

Down-regulated or lower (244):
ABCA1, ABHD4, ABLIM1, ACKR3, ADM, AGTR1, AK1, AKR1C2, AKR7A2, ANKRD10, AQP3, ARHGEF6, ARPC3, ATF4, ATP5F1E, ATP6V0E2, ATP6V1G1, ATP8B1, AUTS2, BEX3, BPI, BRD2, C1R, C1S, C5,
C5AR1, CASP2, CD300A, CD83, CDC42SE1, CEMIP, CFB, CHAC1, CHI3L1, CHPT1, CLEC2B, CNIH1, COL15A1, COL6A3, COLEC12, COX5A, CP, CPQ, CRK, CSTA, CTNNB1, CTSK, CXCL10, CXCL12, CXCL8,
CYB561, CYB5R2, CYP4F3, DAXX, DCN, DDIT3, DDR2, DDX3Y, DHRS3, DKK1, DNAJB1, DNAJB2, DNAJC12, DSP, DYRK2, ECM1, ECM2, EEIG1, EGFL6, EIF2S3, EIF3E, EIF4A2, EIF5A, ENPP1, EPB41L1,
EPHX1, EPYC, ESRP1, F3, F5, FABP5, FABP7, FAM162A, FCGR3B, FDX1, FPGS, FRS2, FRZB, FYB1, G3BP1, GALNT12, GAS1, GATA6, GNAS, GPC3, GPM6B, GPX2, GPX4, GTF2H3, HBB,
HERPUD1, HLA-A, HLA-B, HLA-DRB1, HMOX1, HNMT, HNRNPL, HSP90B1, HSPA2, HSPA5, HSPE1, ICAM1, IFI27, IFI44L, IFI6, IFRD1, IL1RN, IRF6, ITGA6, KDM5D, KDSR, KLF6, LCN2, LGMN, LOX,
LSM5, LTF, LUM, LXN, LYZ, MAB21L2, MAF, MAP7, MAPRE2, MBP, MEIS1, MEOX2, METRN, MOCOS, MOXD1, MSR1, MSX1, MX1, MX2, MXRA5, NEFM, NFATC3, NOP53, NPIPA1, NPIPB3,
NRCAM, NRIP1, NRN1, NUTF2, OAT, OAZ1, OLFML2A, OLFML3, PABPC3, PCOLCE, PCOLCE2, PCSK1, PEBP1, PEG10, PEG3, PHYH, PITX1, PLA2G15, PLA2G2A, PLPPR4, PLSCR4, PLTP, PLXNC1, POR, PPP1R15A,
PRG2, PSMA7, PTX3, QPCT, RARRES1, RASSF1, RGS2, RHOH, RNASET2, RPL14, RPL36, RPS25, RPS4Y1, RPS8, RRAGC, S100A14, S100A2, S100A6, S100B, S100P, SAT1, SCAF4, SCD, SDCBP, SELENOP,
SERPINA3, SERPINB2, SERPINB5, SERPINF1, SH3BGRL3, SH3YL1, SIGIRR, SLC25A6, SLC2A10, SNAI2, SOBP, SOD2, SRP14, STC2, STX1A, TBCA, TCF7, TCN1, TFRC, TGFBR3, THBS2, TMBIM6, TMEM45A, TPD52L1, TPT1,
TSPO, TXNL4B, UBE3C, USP18, VAT1, VCAM1, WHR1, YBX1, YWHAB, ZFHX4, ZNF160, ZNF264, ZNF281, ZNF3, ZNF395, ZNF44, ZNF586, ZNF611, ZNF721

Set: SA-1462678
